Gene list: HX 531
Species: Homo sapiens
Database: Enrichr library Proteomics Drug Atlas 2023
Set type: proteins whose abundance changes after treatment with a compound
Resource: https://www.nature.com/articles/s41587-022-01539-0

Up-regulated or higher (140):
- SLC9A6 (solute carrier family 9 member A6)
- LAMB3 (laminin subunit beta 3)
- SEZ6L2 (seizure related 6 homolog like 2)
- AP1S2 (adaptor related protein complex 1 subunit sigma 2)
- DKK1 (dickkopf Wnt signaling pathway inhibitor 1)
- RHOB (ras homolog family member B)
- BLOC1S3 (biogenesis of lysosomal organelles complex 1 subunit 3)
- CD276 (CD276 molecule)
- PPARD (peroxisome proliferator activated receptor delta)
- MT2A (metallothionein 2A)
- PPHLN1 (periphilin 1)
- GPHRA (golgi pH regulator A)
- CCDC158 (coiled-coil domain containing 158)
- CD63 (CD63 molecule)
- SLC2A3 (solute carrier family 2 member 3)
- PCBD1 (pterin-4 alpha-carbinolamine dehydratase 1)
- CEBPB (CCAAT enhancer binding protein beta)
- CD55 (CD55 molecule (Cromer blood group))
- UPP1 (uridine phosphorylase 1)
- STMN1 (stathmin 1)
- ACTN4 (actinin alpha 4)
- RPL18 (ribosomal protein L18)
- CCN1 (cellular communication network factor 1)
- PLEC (plectin)
- BLOC1S4 (biogenesis of lysosomal organelles complex 1 subunit 4)
- SLC30A5 (solute carrier family 30 member 5)
- JUN (Jun proto-oncogene, AP-1 transcription factor subunit)
- ASNS (asparagine synthetase (glutamine-hydrolyzing))
- TATDN2 (TatD DNase domain containing 2)
- ELF4 (E74 like ETS transcription factor 4)
- SLC30A1 (solute carrier family 30 member 1)
- FN1 (fibronectin 1)
- LRP5 (LDL receptor related protein 5)
- MICAL2 (microtubule associated monooxygenase, calponin and LIM domain containing 2)
- H1-4 (H1.4 linker histone, cluster member)
- MARCKS (myristoylated alanine rich protein kinase C substrate)
- LAMC2 (laminin subunit gamma 2)
- QSOX1 (quiescin sulfhydryl oxidase 1)
- JDP2 (Jun dimerization protein 2)
- TUFT1 (tuftelin 1)
- SDHAF4 (succinate dehydrogenase complex assembly factor 4)
- CCN2 (cellular communication network factor 2)
- WIPI1 (WD repeat domain, phosphoinositide interacting 1)
- SPRED2 (sprouty related EVH1 domain containing 2)
- STX1A (syntaxin 1A)
- SLFN5 (schlafen family member 5)
- LONP2 (lon peptidase 2, peroxisomal)
- SLC44A1 (solute carrier family 44 member 1)
- IGFBP3 (insulin like growth factor binding protein 3)
- BAHCC1 (BAH domain and coiled-coil containing 1)
- IFRD1 (interferon related developmental regulator 1)
- B3GALNT2 (beta-1,3-N-acetylgalactosaminyltransferase 2)
- BRD9 (bromodomain containing 9)
- MCL1 (MCL1 apoptosis regulator, BCL2 family member)
- PLIN2 (perilipin 2)
- RGN (regucalcin)
- F2 (coagulation factor II, thrombin)
- FAM107B (family with sequence similarity 107 member B)
- HRH1 (histamine receptor H1)
- PSAT1 (phosphoserine aminotransferase 1)
- KLF4 (KLF transcription factor 4)
- PRKCSH (PRKCSH beta subunit of glucosidase II)
- BCL9L (BCL9 like)
- SERPINE1 (serpin family E member 1)
- VASN (vasorin)
- CD59 (CD59 molecule (CD59 blood group))
- PRELID3B (PRELI domain containing 3B)
- DDX60L (DExD/H-box 60 like)
- FOSL1 (FOS like 1, AP-1 transcription factor subunit)
- MTHFD2L (methylenetetrahydrofolate dehydrogenase (NADP+ dependent) 2 like)
- IRS2 (insulin receptor substrate 2)
- MIF (macrophage migration inhibitory factor)
- HMOX1 (heme oxygenase 1)
- DNAJC25 (DnaJ heat shock protein family (Hsp40) member C25)
- RAP1B (RAP1B, member of RAS oncogene family)
- CD46 (CD46 molecule)
- F3 (coagulation factor III, tissue factor)
- MYLK (myosin light chain kinase)
- CDC42EP3 (CDC42 effector protein 3)
- UBE2B (ubiquitin conjugating enzyme E2 B)
- PLEKHA3 (pleckstrin homology domain containing A3)
- SLC7A11 (solute carrier family 7 member 11)
- IGFBP2 (insulin like growth factor binding protein 2)
- SLC61A1 (solute carrier family 61 member 1)
- METTL9 (methyltransferase 9, His-X-His N1(pi)-histidine)
- SLC38A2 (solute carrier family 38 member 2)
- LRRC58 (leucine rich repeat containing 58)
- PMS1 (PMS1 homolog 1, mismatch repair system component)
- SLC1A4 (solute carrier family 1 member 4)
- TSSC4 (tumor suppressing subtransferable candidate 4)
- TIMP3 (TIMP metallopeptidase inhibitor 3)
- HAL (histidine ammonia-lyase)
- HGFAC (HGF activator)
- PXDN (peroxidasin)
- APOE (apolipoprotein E)
- THBS1 (thrombospondin 1)
- GRAMD2B (GRAM domain containing 2B)
- H1-0 (H1.0 linker histone)
- FOXO3 (forkhead box O3)
- H1-3 (H1.3 linker histone, cluster member)
- VTN (vitronectin)
- REPIN1 (replication initiator 1)
- EIF1AD (eukaryotic translation initiation factor 1A domain containing)
- GRHL1 (grainyhead like transcription factor 1)
- H1-5 (H1.5 linker histone, cluster member)
- GLT8D1 (glycosyltransferase 8 domain containing 1)
- PROSER1 (proline and serine rich 1)
- ARHGEF6 (Rac/Cdc42 guanine nucleotide exchange factor 6)
- MT1X (metallothionein 1X)
- FHL1 (four and a half LIM domains 1)
- PRNP (prion protein (Kanno blood group))
- HBA1 (hemoglobin subunit alpha 1)
- TFAP4 (transcription factor AP-4)
- ARSB (arylsulfatase B)
- MT1E (metallothionein 1E)
- TNFRSF12A (TNF receptor superfamily member 12A)
- ZNF264 (zinc finger protein 264)
- TADA2A (transcriptional adaptor 2A)
- TUBAL3 (tubulin alpha like 3)
- WTAP (WT1 associated protein)
- SESN2 (sestrin 2)
- TRIM16 (tripartite motif containing 16)
- RCN1 (reticulocalbin 1)
- PLXNB1 (plexin B1)
- COMMD6 (COMM domain containing 6)
- NIBAN1 (niban apoptosis regulator 1)
- ZYX (zyxin)
- LAMA5 (laminin subunit alpha 5)
- KAT6B (lysine acetyltransferase 6B)
- CIC (capicua transcriptional repressor)
- CPN1 (carboxypeptidase N subunit 1)
- RBMXL2 (RBMX like 2)
- SAXO6 (stabilizer of axonemal microtubules 6)
- F5 (coagulation factor V)
- ABHD4 (abhydrolase domain containing 4, N-acyl phospholipase B)
- STC2 (stanniocalcin 2)
- PRELID1 (PRELI domain containing 1)
- TMC7 (transmembrane channel like 7)
- SLC7A1 (solute carrier family 7 member 1)
- IRX4 (iroquois homeobox 4)

Down-regulated or lower (144):
KRTCAP3, CENPL, VSIR, BOK, CENPH, ZHX3, ZSCAN21, CORO2B, CCNDBP1, ZNF584, SORT1, TNFRSF6B, ENDOG, IFIH1, MCTP2, RAB43, LSM3, POLR2L, NPHP3, TYRO3, UBE2T, ANKRD26, SASH1, STK33, ELF3,
RTN4RL2, DSE, PRR3, DAD1, ANP32A, FDFT1, TRAF3IP2, YAP1, SLC5A6, APOBEC3B, LTBP3, CNPY2, FBXL6, ANP32E, UBXN8, PIAS3, EHF, LOXL2, KLHL22, SENP7, POMT1, S100A2, CYCS, ZNF691, SNX33,
GBA2, KLHL5, ADGRL1, RFFL, H3C1, FEM1A, NCOA7, COXFA4, OBSL1, GOLGA4, ATP5F1D, DEPDC7, BOLA2, ELOB, IMMT, TMEM41B, PGPEP1, ARHGEF17, TAOK2, PEX5, RNF141, TGFBR1, DHRS3, FBXL2, PRRG1,
SERPINC1, RNASEH2C, LGALSL, ARHGEF39, SPRTN, SERPINE2, SH3BGRL, HCFC2, PUSL1, ARHGEF10L, TMEM9, SF3B5, NEK4, ZGRF1, DCBLD1, CYP24A1, NDUFB11, NAAA, KCTD1, RCOR2, SDHC, TYW5, TFPI, HDHD3, MSL3,
SCD, CIAO2B, ZNF483, ZNF669, TTYH3, TMEM102, HSH2D, NUTF2, ANO10, SOD1, SLC39A4, HOXA10, LRP4, MINDY2, CDC37L1, KCTD5, INPP5J, CCDC112, RWDD1, SYDE1, PPP2R2D, ACTBL2, EPHB3, CENPP, TMEM9B,
RPA3, PAQR7, COPZ1, DCAF5, HPCAL4, PCSK9, YAF2, TIMM10B, VWA5A, BCLAF3, COX6B1, PFKFB1, TMBIM6, PRKX, NDUFA2, CLDN3, ZNF354A, LSM5, FBXO31
